MGS998 Murine C2C12 myotube 120h diff v 96h diff GSE11415
Mus musculus, Enrichr library SysMyo Muscle Gene Sets

Study: GSE11415
Set type: genes differentially expressed in disease samples or models against controls
Resource: http://sys-myo.rhcloud.com/

Down-regulated or lower (25):
- Dbh (dopamine beta hydroxylase)
- Efhd1 (EF hand domain containing 1)
- Ablim3 (actin binding LIM protein family, member 3)
- Fam241a (family with sequence similarity 241, member A)
- E2f2 (E2F transcription factor 2)
- Chi3l1 (chitinase 3 like 1)
- Scrib (scribbled planar cell polarity)
- Nmi (N-myc (and STAT) interactor)
- Ms4a8a (membrane-spanning 4-domains, subfamily A, member 8A)
- Mybpc2 (myosin binding protein C, fast-type)
- Il12a (interleukin 12a)
- BC048609
- Dhrs7c (dehydrogenase/reductase 7C)
- Npnt (nephronectin)
- Klf2 (Kruppel-like transcription factor 2 (lung))
- Srgn (serglycin)
- 2310043L19Rik (RIKEN cDNA 2310043L19 gene)
- Cmbl (carboxymethylenebutenolidase homolog)
- Cenpk (centromere protein K)
- Septin9 (septin 9)
- Chd3 (chromodomain helicase DNA binding protein 3)
- Cxcl13 (C-X-C motif chemokine ligand 13)
- Crym (crystallin, mu)
- Stap2 (signal transducing adaptor family member 2)
- Slc2a6 (solute carrier family 2 (facilitated glucose transporter), member 6)
